# Insoluble Proteins Decreased In Cortex Of 12 Wk R6/2 Mice Vs WT PMID29166617

Organism: Mus musculus
Source: Enrichr library HDSigDB Mouse 2021
Set type: gene signatures collected for Huntington's disease research
Resource: https://www.hdinhd.org/

Genes (17):
Wdr83os, Gbe1, Rtn1, Rph3a, Sik3, Zbtb38, Rab3a, Rnf126, Slc25a11, Wiz, Pgp, Prkcb, Fkbp3, Hacd2, Rab21, Cers1, Thumpd1

Study: PMID:29166617
